K562 S-RUXOLITINIB 1ΜM 24H
Homo sapiens, Enrichr library Sciplex Drug Perturbation Signatures 2025

Set type: genes differentially expressed after treatment with a drug or compound
Resource: https://jaspar.elixir.no/

Up-regulated or higher (498):
ABCC1 ABCC4 ABCC5 ABCF2 ACD ACTN1 ACTN4 ACVR1 ADAMTS14 ADAMTS6 ADCY7 ADCY8 ADGRE5 ADGRL1 ADGRV1 ADH5 AFF1 AFF4 AGAP1 AGO3 AGPAT3 AK1 AKR1A1 ALDH3A1 ALKBH5
ANAPC16 ANKIB1 ANKRD17 ANKRD33B ANXA1 AP1S2 APLP2 ARHGAP15 ARHGAP35 ARID3A ARID4A ARID4B ASCC1 ASH1L ASPM ASXL1 ASXL2 ATF6 ATF7IP2 ATG4B ATP11B ATP11C ATP8B4 ATRAID AVL9
B4GALT5 BAZ1B BIRC6 BLTP2 BMPR1A BRCA1 BRI3BP BUB1 C2CD5 CA8 CALN1 CAMKMT CAPN1 CARD11 CAVIN1 CAVIN2 CBL CBR4 CCDC88A CCT4 CCT7 CDC27 CDC42BPB CDK5RAP1 CENPE
CEP170 CEP350 CEP85L CFAP161 CFLAR CHD1L CHD7 CHPT1 CHST11 CLN8 CNOT4 COA1 COP1 COPB2 CPED1 CREB1 CREB3L2 CREB5 CRTC3 CST3 CTTN CUL4A CUL5 CWC27 CYTH1
DCAF16 DCTN4 DDHD1 DDX56 DENND1B DENND4A DHRS3 DHX29 DIAPH1 DMD DMTF1 DNAJA3 DNAJC11 DNM2 DNPEP DOT1L DPEP3 DRC8 DYM DYNC1I2 DYNC1LI2 DYNC2I1 DYNLRB1 EDEM3 EIF4B
ELAVL1 ELL2 EMC7 ENTPD5 EPB41 EPC2 EPHB4 ERBIN ERC2 EVI5 EXOC6 EXOSC6 F2RL3 FAM168A FAM222B FAM89A FANCA FARS2 FBXL5 FBXO11 FBXO17 FERMT3 FKBP5 FLNA FLNB
FLNC FLOT2 FLVCR1 FLYWCH1 FNDC3B FOXO3 GAB2 GALNT10 GALNT5 GANAB GAPDH GATAD2B GCN1 GLO1 GNGT1 GNPDA1 GOLGA3 GP6 GPATCH2L GPC6 GRB2 GSE1 GTF2B HCFC1 HECTD1
HERC4 HIC2 HINT1 HMBOX1 HMGA1 HNRNPM HOMER2 HS2ST1 HSP90AB1 HSPD1 IFT172 IGF2R ILF3 INTS4 INTS9 INVS IQSEC2 IRF2BP2 IRF2BPL ITCH ITGA5 ITGAV ITPR1 ITSN2 KDM4B
KIAA0232 KIF13B KIF14 KLF3 KLHL18 KLHL22 KNL1 KRT18 KRT8 KYAT1 LARP4B LCORL LGALS1 LGR4 LNPK LPCAT2 LRBA LRCH3 LTBP1 LYN MACF1 MAD1L1 MAFG MAML1 MAP1B
MAP3K20 MAPK1IP1L MAPK8IP3 MARCHF7 MCF2L2 MEF2A MEN1 MFSD12 MICALL2 MIDN MIPOL1 MITF MKNK2 MRPL30 MTCL1 MTDH MTF2 MTRFR MYCBP2 MYO1D MYO3B N4BP2 NACC1 NARS2 NBEAL1
NCKAP1 NCOA1 NCOR1 NDC80 NDUFS7 NEB NEBL NEK7 NFATC2 NFE2L2 NIPA1 NR2C2 NSD2 NSD3 NUCB1 NUDT3 NUP153 OGDH OSBPL2 OST4 OXSR1 PABPC1 PARPBP PARVB PCDH9
PCM1 PDCD7 PDE8A PDLIM5 PDPK1 PDS5A PDSS2 PELP1 PHACTR2 PHF20 PHF21A PIBF1 PIK3C2A PIK3CB PIP5K1A PKM PKN3 PKNOX1 PLEC PLEKHB2 PNKD POU2F1 PPIL2 PPM1E PPP1R12B
PPP3CB PPP4R1 PRDM2 PRDX3 PRKCB PRKDC PRKN PRPF8 PRR11 PRRC2B PSMD1 PSMD2 PSMD6 PTAR1 PTGES2 PTPN4 PTPN7 PTPRJ PUM1 QPRT QTMAN R3HDM1 RAB18 RAB27B RAB2A
RAB3GAP1 RAB3GAP2 RAB6A RAB8B RABL6 RAPGEF1 RARS1 RBM6 RBMX RC3H2 REPS1 RHCE RICTOR RIOK3 RLF RNF111 RNF138 RNGTT ROCK1 RPL10A RPL23 RPL23A RPL30 RPL32 RPL35A
RPL7A RPLP0 RPS27 RPS6 RPS6KA3 RPS6KC1 RPTOR RSF1 RSL1D1 RTF1 RTN4 RUFY2 RYR1 SAE1 SAPCD2 SBF2 SCAND3 SCAP SCN9A SEC24C SEC63 SELENOI SEMA3A SEPTIN6 SETD2
SETD5 SFTPA2 SKA2 SLC20A2 SLC25A13 SLC25A15 SLC25A2 SLC29A2 SLC2A13 SLC39A11 SLC39A7 SLC44A5 SMARCC1 SMARCC2 SNRPA SORCS1 SOX6 SPAG9 SPATS2 SPECC1 SRGN SRPK2 SSH1 SSH2 SSR2
ST8SIA6 STAG2 STAM STAU2 STING1 STMN1 STRIP2 SUPT16H TAB3 TAL1 TANGO2 TANK TAOK1 TASOR2 TBC1D14 TBC1D5 TBL1XR1 TBL2 TEC TEX2 TFR2 TFRC THOC2 THRAP3 THRB
TM7SF3 TMEM108 TMEM164 TMEM182 TMEM217 TMEM245 TMEM41A TNFRSF1B TNNT1 TOMM20 TOP2A TPX2 TRA2A TRIM14 TRIM27 TRPS1 TSEN2 TSPAN14 TTC3 TUBA1B TUBB TUBB6 TUBGCP3 TUT4 TUT7
UBA52 UBAP2 UBE2G1 UBE2H UBE2K UBE3C UBR2 UBR3 UFD1 URB1 USP15 USP20 USP33 USP34 USP37 VCL VDAC1 VEZT VIM VPS13B VPS41 VPS72 WAC WDPCP WDR36
WDSUB1 WNK1 XPO5 XPOT XRRA1 YDJC YWHAE YWHAG ZBTB4 ZBTB46 ZCCHC7 ZDHHC17 ZFR ZMIZ1 ZMYND8 ZNF394 ZNF440 ZNF500 ZNF609 ZNF714 ZRANB3 ZSCAN30 ZZZ3

Down-regulated or lower (499):
ABHD5, ABL1, ACBD6, ACSS2, ADD3, ADNP2, AGO1, AGPS, AHCYL2, AKAP8, AKAP9, ALDH1A2, AMBRA1, ANAPC5, ANK1, ANKRD27, ANKS1A, ANP32B, AOPEP, AP2A1, AP3B1, ARF1, ARHGAP21, ARHGAP24, ARHGAP6,
ASCC3, ASF1B, ASPH, ATAD2, ATAD2B, ATF7IP, ATP13A3, ATP6V0D1, ATP7A, B3GALNT2, BAIAP2L1, BAZ1A, BAZ2A, BCL2L1, BCR, BDP1, BEND7, BIN3, BLM, BMS1, BPTF, BRAT1, BSG, BUD23, BZW2,
CALU, CANX, CAPRIN1, CASP8AP2, CBFA2T2, CBFA2T3, CBFB, CCDC12, CCDC57, CCDC91, CCNF, CCT6A, CD46, CDC14A, CDC42BPA, CDC42SE2, CDIN1, CDK6, CDYL, CEP250, CERS6, CERT1, CHCHD3, CHLSN, CLASP1,
CLASP2, CLIC1, CLIC4, CLNS1A, CNOT1, COG5, COL6A5, COMMD10, COMT, CORO1C, COTL1, CRKL, CSDE1, CSE1L, CSMD1, CSNK1A1, CSNK2A2, CTBP2, CTNNAL1, CTPS1, CTSD, CYB561, DBF4, DCP1A, DDB1,
DDB2, DDOST, DDX39B, DDX46, DDX52, DENND4C, DENND5A, DESI2, DGCR8, DHX36, DIDO1, DLG1, DLG5, DLGAP3, DMAC2L, DNA2, DNAJC2, DNMT1, DNMT3B, DST, EEA1, EFTUD2, EGFL7, EGLN1, EIF2B3,
EIF2S3, EIF3I, EIF3M, EIF4G1, EIF4G2, EIF6, EIPR1, ELAPOR2, ELF2, ELOVL5, EMC3, ENO1, EPB41L2, ESD, ESYT2, EXT1, EZH1, FAF1, FAM120A, FAM120B, FAM133B, FAM13B, FAM178B, FBH1, FBXO28,
FBXW7, FDPS, FGF13, FNBP4, FNDC3A, FOXJ3, FOXP1, FRRS1, FTH1, FTO, FUBP3, GABPB1, GABRG3, GALNT2, GARRE1, GGT7, GNA12, GNA13, GOLGA2, GOLGA4, GOLPH3, GPBP1L1, GPC5, GPHN, GPR137,
GPSM2, GSR, H2AC6, HADHB, HBG2, HDAC1, HDAC8, HDGF, HECTD4, HERC1, HIBADH, HIP1, HLCS, HMGCS1, HNRNPF, HNRNPU, HP1BP3, HSPA4, HSPA4L, HSPA5, IARS1, ICE1, IDE, IGBP1, IGF2BP1,
IMMP2L, IMMT, INPP5B, INTS2, IPO7, IPO9, IQGAP1, JAK1, JMJD1C, JUND, KCNQ5, KCTD20, KDM3A, KHDRBS1, KIAA0319L, KIF13A, KIF15, KLHL20, KMT2E, KNTC1, KPNA6, KPNB1, KRIT1, LDAH, LIN9,
LNX1, LOC112694756, LRP8, LRPPRC, LSM14A, LTN1, LUZP1, LYRM7, MACROD1, MAML2, MAN2A1, MAP2K1, MAP4K3, MAPK1, MAPK14, MAPKAP1, MARCHF3, MARK2, MDM2, MDN1, MED12, MED13L, MEF2C, MEIS2, METTL8,
MFN2, MICAL2, MICU1, MICU2, MMS22L, MRPL13, MRTFA, MSH3, MSMO1, MTCL2, MTFR1, MTHFR, MTMR3, MTOR, MYB, MYO9B, NAP1L4, NCAPG2, NETO2, NFYC, NIBAN1, NLK, NMU, NOL8, NOL9,
NOP56, NOP58, NR2C1, NR3C1, NRIP1, NSMCE2, NT5DC3, NUP107, NUP160, NUP214, NUP54, OGA, OGFOD1, OPA3, OTUD4, P4HA1, PACSIN2, PAICS, PAN3, PARD3B, PARK7, PDIA3, PELI1, PFKFB4, PHF12,
PHKB, PHTF2, PICALM, PIEZO1, PIGN, PITPNA, PITRM1, PKIB, PKN2, PLEKHM2, PMEPA1, POFUT4, POGZ, POLK, POLR2A, POM121C, POTEF, PPIP5K2, PPP2R5C, PRKCSH, PRKRA, PRKRIP1, PRMT3, PROS1, PRPF40A,
PSMA1, PSMB7, PSMD14, PSMD5, PSME3IP1, PTBP3, PTCD3, PTK2, PTK2B, PTPRA, PUS7L, QKI, RAB28, RABEPK, RAD51C, RANBP1, RANBP10, RAPGEF2, RARS2, RB1, RBBP6, RBM17, RCC1, RCC2, RELN,
REV1, REV3L, RFWD3, RHAG, RHBDD1, RHEB, RHOBTB3, RHOH, RHOT1, RNF215, RNF217, RNFT2, RPL11, RPL15, RPL18, RPL37, RPL7L1, RPL8, RPN2, RPS12, RPS2, RREB1, RRP36, RTN3, RUSC2,
RYBP, SAMSN1, SCD, SCFD1, SEMA4B, SEPTIN9, SERINC5, SETX, SF3A3, SF3B2, SF3B3, SFPQ, SFXN5, SIL1, SLC16A1, SLC1A5, SLC25A17, SLC25A21, SLC2A3, SLC30A9, SLC38A10, SLC39A3, SMARCA4, SMC5, SMC6,
SMIM14, SND1, SNRNP70, SON, SOS1, SPIDR, SPRED1, SPRED2, SREBF1, SREBF2, SRRM1, SSR1, SSX2IP, ST3GAL2, STIM1, STIM2, STXBP5, SUCLG2, SUGP2, SUMF2, SURF4, SUSD1, SYNCRIP, SYNGAP1, SYNRG,
TAF1, TAF15, TAF2, TAF4B, TBL1X, TCAIM, TCF12, TCF25, TENM1, TENT2, TFCP2, THOC1, TIAM2, TIMP1, TJP1, TLK1, TMED10, TMEM120B, TMEM131, TMEM168, TMEM267, TMEM50A, TMOD1, TMUB1, TNFRSF10A,
TNIK, TNKS, TOR1AIP2, TRIM24, TRIM38, TRMU, TRPC4AP, TSLIG3B, TTC21B, TTC7B, TVP23B, TXNIP, TXNL4A, TYW1, UBAP2L, UBE2L3, UBE3A, UBN2, UBR1, UBR4, UPF3B, UQCRH, USP3, USP32, VAPA,
VPS13C, VPS26C, WASF2, WDR44, WDR70, WWC2, WWOX, XPO6, XRCC2, YEATS2, YTHDC2, ZBTB5, ZC3HC1, ZDHHC5, ZFPM2, ZKSCAN1, ZMYM4, ZNF367, ZNF407, ZNF518A, ZNF586, ZNF627, ZNF655, ZNF789
